# Gata2 Dispensable Hemogenic Endothelial-To-Hematopoietic GSE102767 3

Organism: Homo sapiens
Source: Enrichr library RNAseq Automatic GEO Signatures Human
Set type: genes differentially expressed between conditions of a GEO RNA-seq study

Up-regulated or higher (250):
A2M, ABI3, ABLIM1, AC110615.1, ACADVL, ACSL1, ACTN2, ADAM12, ADAMTS1, ADCY4, ADGRF5, ADGRL4, AFF1, AGFG2, ANGPT2, ANGPTL2, AP1G2, APOLD1, ARHGAP26, ARMCX7P, ARSB, ATG16L2, ATP6V0B, ATP6V0C, ATP6V0E1,
ATP8A1, ATP8B1, AUP1, BCL2, BTNL9, C12orf75, CAV2, CCN2, CD164, CD300C, CD302, CD47, CD59, CD9, CD93, CDH13, CH507-42P11.8, CHCHD7, CHPT1, CHST15, CISD3, CLEC14A, CLN3, CNKSR2, COL21A1,
COLGALT1, COMMD7, CPE, CPT1C, CRIM1, CSF2RB, CSF3R, CSGALNACT1, CTBS, CTD-2369P2.12, CTHRC1, CXCL1, CXCL5, CXCR4, CYB5R1, CYP1A1, DAZAP2, DCLK2, DEGS1, DIAPH2, DLL4, DNAJC25-GNG10, DOCK6, DPP7, DUSP3,
EFCAB14, EFHD2, EMB, EMCN, EMP1, ESM1, F2, F7, FCGRT, FCN3, FGD2, FGF12, FILIP1, FOS, FOSB, FOXC1, FZD6, GAL, GAS7, GBP4, GIMAP4, GNA14, GRK5, HADH, HAND2,
HBD, HENMT1, HEY1, HIP1R, HOMER3, HSPE1-MOB4, HSPG2, IFNGR1, IGFBP3, IL17RA, IL1RAP, IL32, ITM2B, KCNMB4, KCNN2, KL, KLHL4, LACTB, LAMB2, LAMP2, LEPROTL1, LNPEP, LRG1, LRP2, LRRC8C,
LYVE1, LZTR1, MANSC1, MAPK11, MAPK13, MBNL1, MEF2C, MFSD1, MFSD12, MGST2, MMD, MPDU1, MRI1, MST1, MTARC1, MUC20P1, MYO1E, MYO1G, MYO6, MYORG, MZT2A, NAMPTP1, NAPRT, NAV2, NCAPD2P1,
NDST1, NFIB, NOTCH4, NPIPA1, NPM3, NR3C1, NR5A2, NRARP, NRROS, NT5E, OAZ2, OIT3, OSBPL10, OSMR, OSTF1, P2RY6, PARP12, PCDH1, PDLIM3, PHACTR1, PI4K2B, PIEZO2, PIK3CD, PKIA, PLAU,
PLPP3, PMAIP1, POU2F2, PRCP, PREX1, PRKCH, PRSS23, PRUNE2, PXDC1, RAB29, RAB7B, RAPH1, RASSF2, RBM47, RCAN1, RHOJ, RIN3, RNASE1, RNF125, RNF166, ROR1, RP11-1212A22.1, RP11-1212A22.4, RP11-568K15.1, RP11-872D17.8,
RPP25, SAMHD1, SCCPDH, SELENOP, SEMA6B, SHC2, SLA2, SLC17A9, SLC25A20, SLC29A1, SLC30A1, SLC35G1, SLC38A5, SLC46A3, SLC75A1, SLC7A2, SLC7A8, SMN1, SPATS2L, SPINK5, STARD13, STC1, STRADB, TAF1C, TAF9,
TANC2, TCIRG1, TGFBR2, TIFA, TLL1, TMEM121B, TMEM192, TMEM255B, TMEM65, TMEM9B, TMOD2, TNFAIP3, TNFRSF1B, TRIL, TRIM47, TTC7A, UBE2F-SCLY, UBE2J1, UROS, VIL1, VWF, WIPF1, YDJC, YPEL2, ZFP36L2

Down-regulated or lower (250):
AACS, AARS1, AASS, AC027682.1, ACAT2, ACIN1, ADAMTSL2, ADRA2A, AGAP1, AHNAK, AKAP12, AKAP19, ALDH1L2, AMOTL1, ANKHD1-EIF4EBP3, ANKRD11, ANP32B, ANP32E, ARHGEF10, ARHGEF25, ARMC10P1, ART4, ASH2L, ASPM, AXL,
BAZ2A, BCORL1, BOD1L1, BRCA2, BUB1B, C18orf54, C1orf226, CACNG8, CARMIL1, CBLB, CBX1, CCDC12, CCDC136, CCDC18, CCDC80, CCNF, CDC25C, CDC42BPB, CDCA2, CDK11A, CENPE, CENPF, CES1, CETN3, CFAP45,
CHD2, CHD6, CKAP2L, CKAP5, COL6A3, CPED1, CREB5, CTC-554D6.1, CTNNBL1, CTSV, CYB5R2, CYP2S1, DBN1, DEPDC1, DLG5, DLGAP5, DNASE1, DPYSL4, DZIP1L, EFNB1, EIF2S2, ELOVL6, EMX1, ENC1, ENO2,
ENO3, EPB41L2, ETV2, FBLN2, FKBP2, FLNA, FXR1, G6PD, GADD45G, GARS1, GATA6, GCC2, GFI1, GPR176, GRAP2, GTSE1, HAUS8, HCN1, HEMK2, HK1, HMGB1P5, HMGB2, HMGB3, HMMR, HNRNPA1,
HNRNPA2B1, HNRNPA3P6, HOXB6, HSP90B1, IL2RB, INAVA, INCENP, INPP1, ISM1, JAKMIP2, JDP2, KCNH2, KIAA0408, KIF20A, KIF20B, KIF4A, KIFC1, KIFC3, KLHL6, KMT2D, KNL1, LEPR, LIN28A, LMNB2, LRRC4B,
LRRN2, LSR, LUC7L3, MACROH2A2, MKI67, MORC2, MRAP2, MT-ND5, MTCL2, MTRNR2L6, MYCL, MYEOV, MYH10, MYH9, MYLK3, NASP, NCAM1, NCAPD2, NDC80, NEFH, NETO1, NFATC1, NKD1, NOS1AP, NTRK1,
NTS, OBSCN, PARD3, PBK, PCDHGA11, PCYT1B, PDAP1, PFKP, PIMREG, PIR, PJA1, PKM, PLCB4, PLEKHA4, PLEKHA6, PLEKHA8, PNISR, POGK, PRC1, PRICKLE1, PRKAB1, PROCA1, PRR9, PSIP1, PSRC1,
PTPRF, PYCR1, RACGAP1, RAD51L3-RFFL, RBM25, RCOR2, RGPD5, RNF168, RP11-140L24.4, RP11-15K19.2, RP11-75L1.2, RP13-726E6.2, RP1L1, RP3-370M22.8, RPL24P4, SAFB, SARS1, SCD, SEM1, SERBP1P5, SGCA, SHANK1, SLC16A3, SLC6A9, SLC8A3,
SMC3, SMG1P2, SNCG, SPINDOC, SRXN1, STYXL2, SVEP1, SYAP1, SYF2, SYTL5, TCAF1, TCEAL5, TCF20, TEAD2, TEAD3, TERF1, TET1, TLR4, TNFSF9, TNIK, TNNT1, TNRC6B, TNS1, TOP1MT, TOP2A,
TPTEP1, UBR5, UBXN10, UNC5C, UPF3AP2, VANGL2, VCL, VWA5A, WSCD1, ZAP70, ZBTB21, ZC3H13, ZFP62, ZFPM2, ZNF202, ZNF397, ZNF417, ZNF519, ZNF585A, ZNF594, ZNF669, ZNF724, ZNF780A, ZNF850, ZRSR2P1

Study: GSE102767
